Organism: Homo sapiens
Source: Enrichr library LINCS L1000 Chem Pert Consensus Sigs
Set type: genes differentially expressed after treatment with a drug or compound
Resource: https://maayanlab.cloud/sigcom-lincs/#/Download

Up-regulated or higher (244):
ABCA2, ABHD17A, ACADM, ACTB, ACTL6A, ADAM10, ADIRF, ADORA2B, AGAP1, AGRN, AK4, AKR1B1, AKR7A2, ALDH1A1, ALDH3A2, ALPK3, AP1S1, APEX1, ARMCX2, ARPP19, ATP6V0E2, AUTS2, BANF1, BCAM, BET1,
BPHL, BSG, BTBD2, CA12, CA9, CALR, CAMK2N1, CANT1, CAPZB, CASP2, CCDC86, CCNB1IP1, CD34, CD58, CGA, CHAC1, CHEK1, CIT, CLCN3, CNN3, CNOT3, COG2, COPE, COX16, COXFA4L2,
CPSF4, CRCT1, CSRP1, CTTN, CX3CR1, CYB5A, DAB2, DCK, DDX47, DEFB1, DENND4B, DEPP1, DFFA, DLGAP4, DLGAP5, DMAC2L, DNAJA3, DRC9, E2F5, EEF1E1, EFEMP1, EFNB2, ENO2, ENPP2, EPB41L1,
ERBB4, F3, FABP5, FASN, FEZ1, FEZ2, FGF9, FPGS, FTO, GFAP, GIPC1, GJA1, GOLPH3, GRB7, GRK2, GSTA4, GSTP1, HDDC2, HEATR1, HILPDA, HMG20B, HOPX, HOXA5, HOXB7, HSP90AA1,
IFITM1, IFITM2, IFITM3, IFNAR1, IGFBP6, IMPA2, IPO13, ITGA3, ITGB4, JMJD6, KAZN, KLK10, KLK11, KLK6, KLK8, KRT10, KRT14, KRT16, KRT17, KRT7, LDHB, LGALS3BP, LIMA1, LMO3, LPCAT1,
LPL, LY6D, LYPLA1, MBOAT7, MEIS2, MEX3D, MKNK1, MLF2, MRTO4, MTCL1, MTRR, MXRA7, NCSTN, NDRG4, NEDD9, NES, NETO2, NFAT5, NIP7, NMB, NNT, NOTCH1, NRIP1, OSMR, OXA1L,
PEA15, PENK, PFN2, PGC, PGF, PGGHG, PIGR, PITX1, PKM, PLA2G2A, PLD3, PLEKHB1, PLEKHJ1, PLK1, PLS3, PLTP, PMF1, PMP22, PNMA2, POGK, POLR2E, PPARD, PPIC, PRMT1, PRMT3,
PSG5, PUS7, PYCR1, RAD1, RASGRP1, RBM3, RCAN2, RHOB, RHOBTB3, RNASE1, RPL39L, RRS1, S100A14, S100A2, S100A6, SCARB1, SCEL, SCG2, SCGB1A1, SELENOF, SELENOW, SERPINB2, SFTPA2, SFTPB, SFTPC,
SH3GLB2, SIPA1L1, SIRT3, SKP2, SLC1A3, SLC25A14, SLC4A4, SMAD5, SNX7, SOX9, SPATA20, SPIN1, SPRR1A, SPRR1B, SRSF1, STC2, TAGLN2, TES, TGM1, TIMM9, TIPRL, TLE5, TMEM259, TNFSF4, TOP2A,
TOX, TP63, TPBG, TPM4, TSPAN6, TTF2, U2AF2, UFC1, VAPA, VPS72, VSIG4, WFDC2, XAF1, YWHAE, ZBTB38, ZNF124, ZNF22, ZNF395, ZNF665

Down-regulated or lower (243):
ACAT1, ACO2, ACVR1, ADD3, ADGRG2, ADGRL4, AHNAK, ALB, ALDH2, ALDOB, AMBP, ANK3, ANPEP, ANXA1, AOX1, APMAP, APOB, APOC3, AQP9, ARG1, ASPN, ATF3, ATG3, ATOX1, ATP6V0B,
AZGP1, AZIN1, BAG6, BID, BIRC3, BPI, BRD2, BSCL2, BTG1, C5AR1, CALCRL, CBR3, CCL20, CCL21, CCL5, CD36, CD38, CD3D, CD93, CDKN1A, CEACAM1, CEACAM6, CEACAM8, CEP57, CES1,
CFP, CHST15, CKS2, CLC, CLGN, CNN1, COBL, COL10A1, CPS1, CSGALNACT1, CST7, CTSA, CUL3, CUX2, CXCL12, CXCL5, CXCL8, CYBB, CYBRD1, CYCS, CYP1B1, CYP2E1, CYTIP, CYTL1, DCLK1,
DDIT4, DEFA4, DEGS1, DES, DIAPH2, DNAJB4, DNAJC15, DSE, DUSP5, DYSF, ECPAS, EGR1, EIF3A, ELANE, EMP3, ENPP1, ERP44, ESR1, EXOSC4, FABP1, FABP4, FAM53C, FCN1, FGF13, FKBP5,
FOSB, FYB1, G0S2, GAS1, GC, GLIPR1, GM2A, GOLM1, GOLT1B, GOT1, GPR137B, GREB1, GREM1, GULP1, HBB, HEPH, HMOX1, HSD17B2, HSD17B6, HSPA1A, IL7R, INHBA, INSR, ISCU, ISG20,
ITM2C, JAG1, JMJD1C, KLF6, KYNU, LAMP1, LAP3, LCN2, LRP4, LYST, LYZ, LZTFL1, MAF, MAFB, MAP1LC3B, MBNL1, MFAP3L, MFSD1, MGAM, MMP9, MPO, MS4A3, MSMB, MXI1, NANS,
NCAM1, NELL2, NEMP1, NID2, NMRK1, NOLC1, NOTCH2, NR2F2, NUP93, NUPR1, OGN, OLFM1, OLFM4, ORM1, P2RX5, PCK2, PDCD4, PDGFC, PDLIM3, PDZRN3, PHF1, PID1, PIK3IP1, PLCL1, PLN,
PLPP1, PLXNC1, POU2AF1, PRG2, PROM1, PRTN3, PSAP, PSCA, PTEN, PXMP2, QPCT, RAB5IF, RANBP2, RAP2A, RETN, RETREG2, RETREG3, RMND5A, RNF103, ROBO1, RRAGD, RTN1, RTN3, S100A12, S100A8,
S100P, SAT1, SERINC3, SERPINA1, SERPINA3, SFRP1, SFRP4, SGK1, SIDT2, SLC1A1, SLC22A4, SLC24A3, SLC30A1, SLC39A8, SLC7A7, SNAI2, SNX13, SRGN, SRPX, STUB1, TARP, TBC1D8, TCN1, TEX10, TGFBI,
TIAM1, TMC5, TMEM131L, TNFAIP3, TRIM14, TRIP12, UFD1, VCAN, VNN1, WAPL, WASHC4, WBP1L, WIPI1, WNT5A, ZBTB18, ZFP36, ZFPM2, ZMYND8

Gene set: RS-56812
